Organism: Homo sapiens
Source: Enrichr library LINCS L1000 CRISPR KO Consensus Sigs
Set type: genes differentially expressed after knockdown, knockout, mutation or overexpression of the named gene
Resource: https://maayanlab.cloud/sigcom-lincs/#/Download

Up-regulated or higher (241):
BIN2, DYNLT1, CTSV, CALML3, LCE2B, RGS1, ADIRF, S100A2, APOM, KLK6, ALOX5AP, SPRR1B, PRUNE1, NUP107, GATM, S100A8, ALDH7A1, FASN, NETO2, CLEC5A, FADS2, MAPK1, PAM16, SNX10, TLE4,
ENPP4, PDLIM1, SKP1, LBR, CD320, CD36, LY6E, TXLNA, PEX3, HLTF, GLO1, HOXB2, HMGB3, AMACR, RPS5, TMX1, AKR7A3, SRC, THY1, NUSAP1, SERPINI1, KRT5, KIF18B, RCHY1, PEX2,
CLEC2B, PCK1, ABHD6, NRGN, LCP2, PRIM1, HMMR, CDKN2A, JCHAIN, TNFSF10, WDR12, FMR1, CNN3, MRPL13, CA12, RNASE6, TPSAB1, S100A9, HMGB2, RIN2, S100A12, CST7, CALD1, TMEM14B, FCGR3B,
MAD2L1, CPB1, ERGIC2, DSC1, CENPU, HBB, HILPDA, MAT2B, IL18RAP, GRIA2, MKNK1, FCGR2A, TYROBP, CD69, CALML5, CHI3L1, HPGD, EVI2A, HPF1, RBBP8, IVNS1ABP, KLK8, BBOX1, STXBP2, CRYL1,
CCNC, LPAR6, GNG10, ECHDC3, BCHE, RNASE1, BPHL, ARG1, NOL11, PLEK, MMP11, FLG, KRT17, SPDL1, SERPINA6, RRM2, QDPR, RACGAP1, SCGB1D2, POLE2, GJA1, TMEM106C, KIF20A, RIDA, CST6,
GZMA, TDP2, NDUFB6, TCEAL9, DLG1, TPST2, HPSE, SLC16A1, ID4, CXCL14, RBX1, PTK2B, TPSB2, PTN, DUSP11, LYPD1, MS4A3, SAMSN1, NOTCH1, NMU, MEIS1, SLC3A1, MPC2, RNF167, CHN1,
FBXO9, WASF1, LSM2, PSMD10, GUCY1B1, VCAM1, OGT, SRGN, ARHGAP29, SCN3A, CXCL11, CAV1, UCHL1, CASP1, CDSN, EMX2, CCNA2, AKR7A2, LRRC17, SCGB2A2, PDCD10, TACSTD2, CRCT1, EXOSC4, KLK5,
MNDA, BEX1, APOBEC3G, GINS1, CLDND1, COMMD3, PDGFC, RPA3, NOC3L, KRT6A, CTSG, HOPX, AMMECR1, SDHC, LPAR1, PIK3CA, NMI, KLK7, PKP1, CDC42EP3, FGFR3, SMYD3, CDKN3, FABP5, RFC3,
WT1, SH3BGRL, SERPINB2, TMEM45A, TDO2, TEX30, APOC2, RASA1, GGH, RIT1, KRT6B, CDK1, ACADM, GUCY1A1, PECR, TMEM106B, COMMD10, NVL, FCGR2C, NEK7, CD46, FCER1G, RGS2, ECI2, RALB,
KRT14, ITGB3BP, DNAJA3, SAR1B, GNAI1, CXCL10, LST1, REXO2, CHMP5, BMI1, SCFD1, ELOVL5, MRPL42, CYB5A, GTF2A2, CFI

Down-regulated or lower (244):
ABCC3, ABHD2, ABHD4, ACKR3, ACTA1, ACTA2, ACTC1, ACTG2, ADAMTSL3, ADGRE5, ADO, AGR2, AHCYL2, AKAP12, AKR1B1, AKR1B10, AKR1C1, AKR1C2, ALDH1A1, ALDH3B1, AOX1, ARL14, ARPC1B, ASS1, ATP2A2,
ATP2A3, ATP8B1, BAG3, BAX, BCAS1, BHLHE41, BIK, BLNK, BMP2, BMP4, BPIFA1, BTG1, BTG2, C7, CCN1, CCN2, CD55, CDKN1A, CEACAM5, CEMIP, CES1, CFD, CFH, CH25H, CHGB,
CLU, CNN1, COG7, COL16A1, COQ8A, CREB3L1, CSRP3, CTSL, CTSZ, CUX1, CXCL1, CXCL12, CXCL8, CYB5R2, CYP1B1, CYP4B1, DBN1, DEPTOR, DES, DHRS2, DKK1, DNAJB2, DPP3, DTX4, DUOX2,
EEF1A2, EGR2, EIF3A, ENTPD4, EPB41L3, EPCAM, ETS1, FABP7, FAM114A1, FBLN5, FGFR1, FHL1, FLII, FN1, FOSB, FOXO1, GABRP, GALNT12, GCNT3, GMDS, GOLGA8A, GOT1, GPX2, GRK5, GSN,
GSTT1, HBEGF, HMOX1, HSPA1A, HSPA8, HSPH1, IFRD2, IGFBP6, IKBKE, IL1R1, IL6, INHBA, INSR, ISG20, KCNJ16, KLF5, KLF6, KLHL41, KRT18, KRT19, KRT7, KYNU, LAMA2, LDB3, LGALS4,
LIMCH1, LIPG, LPP, LRP4, LTBP2, LXN, MAGEA12, MAGEA3, MAGEA6, MAMLD1, MAPRE2, MB, MBD2, MBOAT7, MFAP5, MGP, MKNK2, MLXIP, MMP3, MRC2, MT1H, MT1HL1, MT1X, MUC5AC, MUC5B,
MVP, MYBPC1, MYH11, MYL1, MYL2, MYL6B, MYO5C, MYOT, NBEA, NCOA3, NELL2, NFASC, NFATC1, NKX2-1, NKX3-1, NQO1, NR3C2, NR4A2, NT5E, NUDT9, OLFM4, P2RX5, PABPC3, PALLD, PCSK5,
PDLIM5, PHYH, PLA2G2A, PLLP, PLN, PLXNB2, POLD4, POLR2I, POSTN, POU2AF1, PPFIBP2, PROM1, PTGS2, RAB11FIP1, RABAC1, RABEP2, RAP1GAP2, RRAGD, RTN2, RUFY2, RUNX1, SCGB1A1, SDC4, SEMA3C, SFRP1,
SGK1, SLC12A2, SLC26A4, SLC43A3, SLC67A1, SLIT2, SORL1, SRPX, STATH, STC1, STEAP3, STK39, STS, SYNM, TAGLN, TBC1D1, TCIM, TCL1A, TCN1, TENT5A, TF, TFF1, TFPI, TGFBR2, TGM2,
THBS4, TMCC1, TMT1A, TNFAIP3, TNIP1, TNNC1, TNNC2, TNNI1, TPM2, TPM3, TSPAN4, TTN, TWF2, UCP2, VAT1, VWF, WDR7, XYLT1, ZMAT3

Set: CISD2
